Organism: Homo sapiens
Source: ChEA3 benchmark signatures
Content: genes that go up after a single transcription factor is knocked out, knocked down or overexpressed (GEO study)

Genes (326):
NUF2, MKI67, SLC29A1, MMP12, PSMC3IP, CENPE, DDIAS, ASPM, MELK, TIMELESS, SLC43A3, FAM111B, CDC6, MASTL, DEPDC1, GEN1, CBX5, SACK1D, KIF20B, HAS2, H1-5, MCM7, SKA3, ESCO2, POLQ,
DCTPP1, CDKN3, SLFN11, E2F2, GINS1, SPAG5, ASF1B, LMNB2, IQGAP3, CKS2, PTTG1, WARS1, CDC23, SNRPA, FEN1, LIPG, PCLAF, BRCA1, MAD2L1, PBK, NCAPD2, CKAP2L, GLB1L2, ARSJ, RFC5,
TGIF2, H2AC15, KIFC1, TNFRSF12A, PLK4, GMNN, MT1F, RAD51, BAMBI, CEP128, EZH2, CLN6, TACC3, CENPF, MMP7, SFXN2, CENPI, BIRC5, CXCL1, H3C13, DTL, DDX12P, CCNE2, MTFR2, CDC25B,
UHRF1, MCM6, CDC20, CDCA2, ADCY3, PEG10, NDC80, DHFR, RUMY4, HASPIN, DUSP6, UBASH3B, MNS1, UGT8, SNORD52, PRC1, TICRR, KIF4A, CENPO, CEP55, C3, LY6E, GPAT3, C5, H1-1,
CDCA3, ATAD2, TK1, XRCC2, PHGDH, CDK2, NEK2, OIP5, OTUD7A, RUMY1, CDT1, LXN, GOLM1, SPON2, FST, MCM3, SUV39H1, ASB9, CXCL8, CMTM7, CDC25C, SNORD25, CENPK, TMPO, H3C8,
SHCBP1, TTK, CENPM, MCM2, TP53, FANCC, RAD51AP1, CHEK1, CHAF1B, BLM, PRIM1, FLNA, UBE2C, ALPP, ATAD5, FUS, MYBL2, PRPS1, POLE, POLD1, NRM, ZGRF1, TCF19, E2F7, GJC1,
WDHD1, TRIP13, ACTN1, CLDN8, ARPC1B, APOBEC3B, H2BC14, SPC24, CMSS1, BUB1B, KIAA0040, H2AC12, CDC7, PCNA, RAD54L, EME1, SGCB, BRCA2, ITGB3BP, HMGB2, AURKA, CCNA2, TUBB, KIF18A, H2BC9,
IFITM3, RFC2, MCM5, LINC00472, SLC7A5, CCNB2, ALPG, SLC26A9, ST6GAL1, CDCA7L, LIG1, CDCA7, CDC45, CDCA4, H3C7, FREM2, PLAUR, CDCA5, HELLS, LMNB1, UBD, POLD2, MIR622, IRS1, HMMR,
CENPH, KIF14, TUBG1, KIF23, RFC3, CHML, NCAPG2, CAD, TMOD1, ARHGAP11A, PSAT1, EGR1, TMEM97, H3C11, LDLR, GREB1L, SKA2, ANLN, POLE2, CXCL6, BRI3BP, FOXM1, SPC25, DDX11, KIF2C,
POLA2, DEPDC1B, TUBB4B, LHFPL1, DLGAP5, H3C1, PIMREG, DSCC1, NSD2, H2AX, SLC20A1, PLK1, KNL1, NEIL3, ZWINT, CIT, H3C2, FANCD2, SKA1, TYMS, DNA2, AURKB, H3C12, PKMYT1, ARHGAP11B,
BIRC3, GADD45A, KCNJ6, SGO1, FASN, FANCI, ZNF367, GINS2, SMC4, FANCA, STMN1, STIL, KNTC1, FBXO5, MND1, ORC1, CDCA8, WDR76, TIPIN, CASP6, CDC25A, NUSAP1, CCNF, KRT8, MCM4,
H2AC21, H2AC4, COTL1, BUB1, ELOVL6, RBL1, TOP2A, NCAPD3, ELOVL5, RRM2, CDK1, THBS1, MCM10, NCAPH, ORC6, RNASEH2A, MCM8, DNMT1, CCNB1, ERCC6L, CIP2A, DIAPH3, PTGS2, RCBTB1, CLSPN,
CAVIN3, AZGP1, EXO1, KIF11, PHF19, GABRP, FANCB, RFXANK, PRR11, ENC1, ESPL1, DYNC2I2, UBE2T, FADS1, PTHLH, NASP, GINS4, SLC39A8, AUNIP, HJURP, KIF15, BRIP1, MT1E, RFC4, TPX2,
CHAF1A

Experiment: ZNF750 KD HUMAN GSE38039 CREEDSID GENE 204 UP
